Set: Perturb_12972_KO_IGF2BP2_SRP365416
Species: Homo sapiens
Database: Harmonizome dataset PerturbAtlas Signatures of Differentially Expressed Genes for Gene Perturbations
Description: KO perturbation targeting IGF2BP2 in MONO-MAC-6 cell line (Study accession: SRP365416) (PerturbAtlas)
Set type: gene perturbation
Association: gene-gene perturbation associations by differential expression of gene A following perturbation of gene B
Measurement: gene expression by RNA-seq

Increased expression (100):
- S100A8 (S100 calcium binding protein A8)
- COLGALT1 (collagen beta(1-O)galactosyltransferase 1)
- LAMC1 (laminin subunit gamma 1)
- RTN4 (reticulon 4)
- LYST (lysosomal trafficking regulator)
- PDIA4 (protein disulfide isomerase family A member 4)
- PDIA3 (protein disulfide isomerase family A member 3)
- CD164 (CD164 molecule)
- PLIN2 (perilipin 2)
- JUNB (JunB proto-oncogene, AP-1 transcription factor subunit)
- IDH1 (isocitrate dehydrogenase (NADP(+)) 1)
- IL17RA (interleukin 17 receptor A)
- ARHGAP30 (Rho GTPase activating protein 30)
- MSN (moesin)
- CD63 (CD63 molecule)
- RPS6KA1 (ribosomal protein S6 kinase A1)
- TPM4 (tropomyosin 4)
- TGFBR1 (transforming growth factor beta receptor 1)
- BSG (basigin (Ok blood group))
- IRS2 (insulin receptor substrate 2)
- CXCL8 (C-X-C motif chemokine ligand 8)
- HEXB (hexosaminidase subunit beta)
- CTNNB1 (catenin beta 1)
- PGAM1 (phosphoglycerate mutase 1)
- ATP11A (ATPase phospholipid transporting 11A)
- PLEC (plectin)
- SRPRA (SRP receptor subunit alpha)
- METTL9 (methyltransferase 9, His-X-His N1(pi)-histidine)
- PTK2B (protein tyrosine kinase 2 beta)
- TMEM170B (transmembrane protein 170B)
- CCND3 (cyclin D3)
- HSPA5 (heat shock protein family A (Hsp70) member 5)
- HSPA8 (heat shock protein family A (Hsp70) member 8)
- EMILIN2 (elastin microfibril interfacer 2)
- TAPBP (TAP binding protein)
- SRGN (serglycin)
- TAGLN2 (transgelin 2)
- PGD (phosphogluconate dehydrogenase)
- STXBP5 (syntaxin binding protein 5)
- CD93 (CD93 molecule)
- TGOLN2 (trans-golgi network protein 2)
- LDHA (lactate dehydrogenase A)
- LAPTM5 (lysosomal protein transmembrane 5)
- MBNL1 (muscleblind like splicing regulator 1)
- CLTC (clathrin heavy chain)
- CYBC1 (cytochrome b-245 chaperone 1)
- GNAI2 (G protein subunit alpha i2)
- PTPRC (protein tyrosine phosphatase receptor type C)
- FOSL2 (FOS like 2, AP-1 transcription factor subunit)
- SPI1 (Spi-1 proto-oncogene)
- ITGA5 (integrin subunit alpha 5)
- FERMT3 (FERM domain containing kindlin 3)
- ITGB2 (integrin subunit beta 2)
- MTPN (myotrophin)
- FOS (Fos proto-oncogene, AP-1 transcription factor subunit)
- HCLS1 (hematopoietic cell-specific Lyn substrate 1)
- TMSB4X (thymosin beta 4 X-linked)
- RFLNB (refilin B)
- WDR1 (WD repeat domain 1)
- TCIRG1 (T cell immune regulator 1, ATPase H+ transporting V0 subunit a3)
- NUP210 (nucleoporin 210)
- LYZ (lysozyme)
- CTSZ (cathepsin Z)
- CTSB (cathepsin B)
- ITGAL (integrin subunit alpha L)
- IGF2R (insulin like growth factor 2 receptor)
- SEC61A1 (SEC61 translocon subunit alpha 1)
- PPT1 (palmitoyl-protein thioesterase 1)
- FTL (ferritin light chain)
- HLA-A (major histocompatibility complex, class I, A)
- ACTN4 (actinin alpha 4)
- ADGRL2 (adhesion G protein-coupled receptor L2)
- NPLOC4 (NPL4 homolog, ubiquitin recognition factor)
- CTSA (cathepsin A)
- PRSS8 (serine protease 8)
- CST7 (cystatin F)
- ANXA2 (annexin A2)
- ANXA5 (annexin A5)
- ANPEP (alanyl aminopeptidase, membrane)
- ZFP36 (ZFP36 zinc finger CCCH-type)
- EIF4EBP2 (eukaryotic translation initiation factor 4E binding protein 2)
- DGKZ (diacylglycerol kinase zeta)
- GRN (granulin precursor)
- MYO1F (myosin IF)
- CAPG (capping actin protein, gelsolin like)
- IL6R (interleukin 6 receptor)
- PTPN6 (protein tyrosine phosphatase non-receptor type 6)
- LAMP1 (lysosome associated membrane protein 1)
- PKM (pyruvate kinase M1/2)
- B2M (beta-2-microglobulin)
- PSAP (prosaposin)
- LRPAP1 (LDL receptor related protein associated protein 1)
- LMNA (lamin A/C)
- HIP1 (huntingtin interacting protein 1)
- QSOX1 (quiescin sulfhydryl oxidase 1)
- LPXN (leupaxin)
- HLA-C (major histocompatibility complex, class I, C)
- JUN (Jun proto-oncogene, AP-1 transcription factor subunit)
- LCP1 (lymphocyte cytosolic protein 1)
- S100A9 (S100 calcium binding protein A9)

Decreased expression (100):
PRDM8, TEC, PDZD7, OTULINL, RNF168, MRPL51, RWDD1, AKT3, TESMIN, ZDHHC9, CCPG1, MATK, CFAP20, NT5DC3, ZNF260, MYO10, GRPEL2, CNOT6L, LGR4, TUB, GUCY2C, CA8, SFXN2, CNN3, TRIM13,
LOC102724560, SLC9A7, NLN, MOCOS, GPSM2, SLC33A2, TNIK, COMMD8, ASPNAT, EMID1, CLDN10, MRS2, SLCO4A1, SETDB2, SLC6A9, NEXN, NCALD, HLCS, RTKN2, WDR35, CTH, CLGN, MEX3A, UBLCP1, BRIX1,
TAP2, SERINC5, PBK, PALM, HHLA2, ZFTA, ADGRA3, TFB2M, RGS16, IGFBP4, NEK3, PTGR1, TWSG1, GPN1, RAB33A, TTC28, HEMK2, FAM241A, NFYC, CTSV, AFF3, DLX6, CHCHD4, CHST10, NDFIP2,
ECE1, CELSR1, SPNS3, TGM5, NOL10, INPP5A, LANCL1, KLHL23, LPO, CD38, NKD2, NIPSNAP1, CD8A, ADM2, SLC40A1, CPM, ALDH1L2, DOHH, SLC27A2, EXOSC8, CEP70, BLVRA, F13A1, DDX10, EXOC6
